Organism: Homo sapiens
Source: Harmonizome dataset Tahoe Therapeutics Tahoe 100M Perturbation Atlas
Set type: drug perturbation
Association: gene-drug perturbation associations by differential expression of gene following drug perturbation
Measurement: gene expression by RNA-seq

Increased expression (100):
- LMO7 (LIM domain 7)
- CEMIP (cell migration inducing hyaluronidase 1)
- PITPNC1 (phosphatidylinositol transfer protein cytoplasmic 1)
- CD55 (CD55 molecule (Cromer blood group))
- INTS6 (integrator complex subunit 6)
- DSPP (dentin sialophosphoprotein)
- SLTM (SAFB like transcription modulator)
- HSPA8 (heat shock protein family A (Hsp70) member 8)
- PPP1R15A (protein phosphatase 1 regulatory subunit 15A)
- ARIH1 (ariadne RBR E3 ubiquitin protein ligase 1)
- KCNMA1 (potassium calcium-activated channel subfamily M alpha 1)
- NSUN6 (NOP2/Sun RNA methyltransferase 6)
- ERRFI1 (ERBB receptor feedback inhibitor 1)
- SAMD4A (sterile alpha motif domain containing 4A)
- NR4A1 (nuclear receptor subfamily 4 group A member 1)
- ELL2 (elongation factor for RNA polymerase II 2)
- GOLGB1 (golgin B1)
- ANXA1 (annexin A1)
- HOMER1 (homer scaffold protein 1)
- SLC38A2 (solute carrier family 38 member 2)
- SIK3 (SIK family kinase 3)
- PYGL (glycogen phosphorylase L)
- NFKBIA (NFKB inhibitor alpha)
- NR4A3 (nuclear receptor subfamily 4 group A member 3)
- AKAP12 (A-kinase anchoring protein 12)
- MORF4L2 (mortality factor 4 like 2)
- GRB10 (growth factor receptor bound protein 10)
- EGR1 (early growth response 1)
- ETS1 (ETS proto-oncogene 1, transcription factor)
- ITGB1 (integrin subunit beta 1)
- NTSR1 (neurotensin receptor 1)
- PM20D1 (peptidase M20 domain containing 1)
- DSCAM (DS cell adhesion molecule)
- H1-0 (H1.0 linker histone)
- MYO1E (myosin IE)
- ZSWIM6 (zinc finger SWIM-type containing 6)
- EXT1 (exostosin glycosyltransferase 1)
- ITGA2 (integrin subunit alpha 2)
- MCL1 (MCL1 apoptosis regulator, BCL2 family member)
- EEF1A1 (eukaryotic translation elongation factor 1 alpha 1)
- EZR (ezrin)
- FOS (Fos proto-oncogene, AP-1 transcription factor subunit)
- BMP6 (bone morphogenetic protein 6)
- FAM13A (family with sequence similarity 13 member A)
- AREG (amphiregulin)
- APLP2 (amyloid beta precursor like protein 2)
- NABP1 (nucleic acid binding protein 1)
- ATF6 (activating transcription factor 6)
- RPL3 (ribosomal protein L3)
- FNDC3A (fibronectin type III domain containing 3A)
- HIVEP2 (HIVEP zinc finger 2)
- GBE1 (1,4-alpha-glucan branching enzyme 1)
- AKAP13 (A-kinase anchoring protein 13)
- THSD4 (thrombospondin type 1 domain containing 4)
- TNFAIP8 (TNF alpha induced protein 8)
- NEDD4L (NEDD4 like E3 ubiquitin protein ligase)
- HBP1 (HMG-box transcription factor 1)
- ATXN1 (ataxin 1)
- BLZF1 (basic leucine zipper nuclear factor 1)
- DOCK4 (dedicator of cytokinesis 4)
- BZW1 (basic leucine zipper and W2 domains 1)
- TANC2 (tetratricopeptide repeat, ankyrin repeat and coiled-coil containing 2)
- ENSA (endosulfine alpha)
- MACF1 (microtubule actin crosslinking factor 1)
- VEGFA (vascular endothelial growth factor A)
- NPAS2 (neuronal PAS domain protein 2)
- FOSB (FosB proto-oncogene, AP-1 transcription factor subunit)
- FZR1 (fizzy and cell division cycle 20 related 1)
- C3orf52 (chromosome 3 open reading frame 52)
- EMP1 (epithelial membrane protein 1)
- MPRIP (myosin phosphatase Rho interacting protein)
- CES1 (carboxylesterase 1)
- BCAR3 (BCAR3 adaptor protein, NSP family member)
- IGF2BP2 (insulin like growth factor 2 mRNA binding protein 2)
- LAMB3 (laminin subunit beta 3)
- TOP1 (DNA topoisomerase I)
- SLC5A3 (solute carrier family 5 member 3)
- ATP2B1 (ATPase plasma membrane Ca2+ transporting 1)
- MYO6 (myosin VI)
- MYO5B (myosin VB)
- SLC9D1 (solute carrier family 9 member D1)
- ABL2 (ABL proto-oncogene 2, non-receptor tyrosine kinase)
- BNIP3L (BCL2 interacting protein 3 like)
- SERPINB1 (serpin family B member 1)
- MAP4K4 (mitogen-activated protein kinase kinase kinase kinase 4)
- CXCL8 (C-X-C motif chemokine ligand 8)
- USP53 (ubiquitin specific peptidase 53)
- ABTB2 (ankyrin repeat and BTB domain containing 2)
- ATP11A (ATPase phospholipid transporting 11A)
- ATP1B3 (ATPase Na+/K+ transporting subunit beta 3)
- ATP1A4 (ATPase Na+/K+ transporting subunit alpha 4)
- RBM39 (RNA binding motif protein 39)
- BACE2 (beta-secretase 2)
- TLE4 (TLE family member 4, transcriptional corepressor)
- HMGA2 (high mobility group AT-hook 2)
- EGFR (epidermal growth factor receptor)
- TRAPPC9 (trafficking protein particle complex subunit 9)
- SLC9A1 (solute carrier family 9 member A1)
- SVIL (supervillin)
- DYNC1H1 (dynein cytoplasmic 1 heavy chain 1)

Decreased expression (100):
ERO1A TXNRD1 TMSB10 LRP1B GAPDH UBC AKR1C1 PHLDA1 RPS27A PCBP2 PKM CST3 ASPH LOC112694756 PTGS2 SLC7A11 CAV1 FTL PRRC2C SLC38A1 PPFIA1 FTH1 KRT7 CYP24A1 PTMA
GCLC PABPC1 RICTOR OSMR ZMYND8 IGFBP3 NAMPT RPS25 SCD BRWD1 CEACAM6 EEF2 RAB10 PTPRM B2M STAT1 S100A6 TMTC2 PDIA3 KDM2A CCND1 RPL35A SPTSSA RPL37A NFE2L2
TNS3 MGST1 LANCL2 TMEM165 EIF1 PATJ KRT18 RBPJ RNF213 S100A9 ANKRD17 BIRC3 KTN1 SEC61G RAB27B CTNNA1 ACTG1 RPS3 MKI67 TPD52 VOPP1 KCMF1 TMOD3 PTPN12 ANXA2
ZMYM2 ACTR2 ANKRD12 KRT8 MT2A SEMA4B CCNI MARK3 IFI6 ZBTB20 USP34 YWHAZ RNF145 ADAM9 P4HB HLA-B NT5C2 ARHGAP32 ENO1 GCLM GNAS FNDC3B ARL6IP1 EGLN3 CEACAM5

Gene set: Gemfibrozil_NCI-H1573
Gemfibrozil perturbation in NCI-H1573 cell line (Tahoe Therapeutics)
